Set: LJP009 HA1E 24H-dasatinib-0.04
Species: Homo sapiens
Database: Enrichr library LINCS L1000 Chem Pert
Set type: genes differentially expressed after treatment with a drug or compound
Resource: https://clue.io/

Up-regulated or higher (43):
TRIM22, TCTN1, RHOBTB3, LAPTM4B, STAR, TUSC3, ISG15, PRTN3, COL3A1, IFITM1, CYBA, TCFL5, IFI16, XPO7, APPBP2, TXN, SELENOP, SYT1, RPL37A, ANK3, SLPI, IFRD2, ERAP1, GAS1, NR1H2,
CPS1, NR2F1, SNRPE, S100A9, RPL38, BSG, HOXA5, BST2, EGFR, RBP1, ROBO1, SPRR3, AREG, LGALS3BP, PPIC, IFIT1, IFI44L, SFRP1

Down-regulated or lower (32):
ACTC1, ARMCX6, BCHE, CDK8, CRYAB, DNAJB2, EBP, EDN1, FABP7, HAPLN1, HDAC9, HMGCS1, IDI1, IGFBP3, IRF8, JCHAIN, LBH, LY86, MAGED1, MRPS2, MSMO1, MT1M, PEA15, PLBD1, POSTN,
PROM1, SERPINE1, SORBS3, TGM2, TRAPPC3, TUFT1, TWF2
